Organism: Homo sapiens
Source: Enrichr library LINCS L1000 Chem Pert
Set type: genes differentially expressed after treatment with a drug or compound
Resource: https://clue.io/

Up-regulated or higher (246):
AASS, ACAN, ACAP1, ACSF2, ADAM23, ADCYAP1, ADGRA3, ADK, ADRA2C, AKIRIN2-AS1, AKR1A1, ALAD, ALG3, AMDHD2, ANGPTL2, ANKRD10, ANKRD26, ANXA4, APOO, AQP1, ARHGAP28, ARRB2, ATP10B, ATP1B2, ATP2B1,
ATPAF2, B4GALT4, BAHCC1, BAP1, BCKDK, BCL10, BDH2, BIK, BIN1, BTD, C1orf116, C1QA, C1QB, CA14, CACNA1C, CACNA1D, CALD1, CALU, CAPN10, CASP10, CCDC59, CCDC6, CCL13, CCL16, CCL25,
CCNC, CCND2, CD44, CD59, CD84, CDC5L, CDH15, CDK13, CDKN2A, CDKN2D, CELA2A, CENPF, CEP104, CETN1, CFH, CHD8, CHI3L1, CHML, CILP, CLCN7, CLEC10A, CMC2, CNOT2, COL1A1, COL6A1,
COX7C, CPEB3, CPLX2, CRHR1, CSTF2T, CTBP1, CUL9, CWH43, CXCL10, CYP46A1, CYP51A1, DCN, DCTN2, DDX28, DHTKD1, DKK3, DPM2, DR1, DSTN, DUSP3, DYRK2, DYSF, E2F3, ECH1, ECI2,
EDEM3, EGFR, EI24, ELAC2, ELF5, EPS8L1, ERBB3, ERBIN, ETV2, EVL, EXOSC7, F8, FAAP100, FAM168B, FAM174C, FAM234B, FBXL12, FBXW10B, FGF5, FGF6, FLJ42627, FOSL2, FOXF1, FRY, GABRA3,
GABRB2, GALNT2, GCFC2, GCNT2, GFAP, GGT5, GLUL, GNAS, GRK3, GSTT2, GTSE1, H2BC4, H3-3B, HADH, HAUS5, HBB, HCFC2, HCG4B, HDHD5, HEATR1, HFE, HGD, HIGD2A, HIPK3, HIVEP3,
HNF4A, HNF4G, HNRNPA3, HOXA1, HSPA13, IER3IP1, IL13RA1, INKA2, ITCH, ITGA2B, ITGA6, IVNS1ABP, JUN, KANSL2, KAT6A, KIRREL1, KNOP1, KRT5, L1CAM, LDB3, LMF2, LOX, LPIN1, MAP3K3, MATR3,
MEGF6, MIS18A, MLNR, MPIG6B, MYOZ2, NABP1, NARS2, NPR2, NRXN3, NTRK2, NUP93, OGG1, OR2W1, OXSR1, PGRMC1, PKP3, PLEKHH3, PLPBP, PNLIPRP2, PNP, POLE2, POU5F1P4, PPARD, PPP2R5B, PPP2R5C,
PRKAG2, PSMA2, PSMA7, PSME2, PTGES, PTPRF, PWP1, RAB11A, RAB15, RAB3B, RAD50, REG1CP, RFX5, RGL2, RGS12, RNF19B, RPL23AP32, SERPINB2, SOWAHC, SPR, STUM, SUB1, TAF1A, TALDO1, TANC2,
TBC1D9B, TCF12, TCF25, TKFC, TLCD3A, TNPO2, TRAM2, TSNAXIP1, UBE2J1, UTP14A, VWA7, WASHC5, WIPI2, XPNPEP1, YJU2B, ZBTB38, ZFAND1, ZFPL1, ZNF16, ZNF273, ZNF672

Down-regulated or lower (242):
ALB, MYDGF, GNPAT, DBP, FERMT2, CRYBB1, RPS6KA1, BCLAF1, FZR1, IGSF9B, FAM135A, HILPDA, ABCC6, BMAL1, AFM, UTP25, COL19A1, GPD2, TIMCC, FMO6P, IGFBP1, LHX1, ASTN1, ACTG1, TAT,
COMMD8, JUN, ETAA1, AP3S2, BCL6, DCAF6, AASDHPPT, PIGB, MNAT1, PSMB10, BLVRA, CLPP, CALCRL, RPAP1, CTLA4, CYP2E1, BLNK, HS2ST1, HPN, TAP1, GABBR1, SRC, OXA1L, FAS, ALG12,
ELAVL1, HBQ1, METTL4, HS3ST3A1, AMH, CSTF1, EFCAB14, ERLIN2, ITSN2, HSPA1A, NPEPL1, ATP2A3, GZMK, FXR2, BLOC1S1, NRAS, GABPB1-IT1, C6, DNAJB2, CASP10, CLEC5A, CLTB, ZNF586, BMP8B, NSMCE4A,
GABRP, CBLL1, ARSD, BLMH, H2BC8, NSUN5, GRK1, VIPAS39, TRAM2, FOXJ1, DNAI1, CTSD, CD7, FBXO11, ECD, ITGA7, CYLD, BNIP3L, MAP4K4, FCGR2C, ACAN, ALPK3, FHL1, CENPC, CPA4,
CLIC4, PCMT1, XPNPEP3, BRD3OS, KCND3, BMP7, ANXA2P3, ZNF10, APRT, GRN, ELK4, FPR1, DMPK, HESX1, BIRC3, SMNDC1, FANCA, CDK9, TRAPPC6A, ADNP2, CYP2W1, RPS6, FAM76A, GREM1, CD4,
ABHD6, GAS2L1, PAICS, CPNE6, GPR161, EML3, IPO13, CLCN3, CEP135, SPINK2, FIS1, GRB14, AHI1, CASK, GCH1, ABHD2, HNRNPL, DDX47, ASMT, ENTPD2, RREB1, ARNT2, VCAN, GNAO1, FOXG1,
GNAT1, STXBP2, IL6ST, DOCK6, SHB, CTNNA1, LRRC41, EIF1, AKR1D1, FLJ11292, CEBPA, CCN1, CCNK, ATP6V0E1, CRY1, CD44, COX8A, CPOX, IFT122, NRIP1, GAPDH, DOCK9, EMP1, ATRAID, SHLD2,
ALDH3B1, CLDN18, CALM3, DIMT1, EVA1B, AARS1, CHD3, REEP4, DPH5, HBB, FN1, BCAT2, AKR1C1, COPB2, AGER, GRIN1, ADI1, ARAP2, CDK8, ACTL7A, ANK1, GALR3, ACHE, DDX6, CTSE,
ABCC8, NOC2L, HFE, POP4, GANAB, FASTKD2, NUBP2, TPD52L2, DST, USP14, JMJD7, PROS1, CACNB2, ARL6IP4, CD80, SKIC8, BTF3P11, FRMPD1, SKIC2, RIGI, CANT1, CFAP69, NT5DC2, ALG8, DSP,
RAB4A, EXOSC1, ATP5PD, EVX1, OXSM, PIK3C2B, FAT2, IHH, MOG, TRIB1, GGA2, BNC2, PAK6, BCAP29, TRIM2, FOXO4, FPGT

Set: CPC017 MCF7 24H-BRD-K23478508 (digoxin)-10.0
